Organism: Homo sapiens
Source: Enrichr library L1000 Kinase and GPCR Perturbations
Set type: genes differentially expressed after knockdown, knockout, mutation or overexpression of the named gene
Resource: https://clue.io/

Up-regulated or higher (300):
AAK1, ABCB4, ABCC2, ABCD4, ABHD10, ABO, ACAD10, ACAT1, ACTMAP, ACTR10, AK2, AKAP3, AMBN, ANGPT1, APIP, AREL1, ARF6, ARFGEF2, ARHGAP1, ARHGAP24, ARL15, ARNT, ATP5ME, BBS4, BIN3-IT1,
BRCA1, C1orf116, C6orf62, C9, CAMSAP1, CBL, CCR6, CCT8L2, CD69, CDC37L1, CDC40, CEP250, CEP68, CFAP298, CFAP70, CHAD, CHMP1B, CIRBP, CLEC4E, CLK2, CNOT3, COBLL1, COMMD9, COQ7, CSF3R,
CST6, CST8, CSTF2T, CUL4B, DAXX, DBNDD1, DHX38, DLX6, DNAAF1, DNAAF8, DNAH7, DNPH1, DSE, DSN1, DYNLT3, E2F2, ECH1, ELL, ELL2, EPB42, ERH, EYA3, F12, F2RL1, FECH,
FEM1B, FLNB, FOXD2, FOXRED2, FRMD8, GATAD1, GFOD1, GIN1, GIT2, GLS2, GOLGA8A, GPER1, GPR37, GPR6, GPT, GRAP2, GTF2F1, GTF3C5, GUK1, GZMH, H4C5, HIF3A, HIVEP1, HLA-DOB, HMGCS1,
HNF1A, HOOK1, HOXC4, HRH2, HSPA1L, HSPA4L, HSPA6, HTT, IDH3G, IGF2BP3, IK, IMPDH1, INPP4A, INPP5B, INSL4, IQSEC3, IRAK1, IRS4, ITPR2, KATNIP, KCTD20, KIR2DL2, KIR3DX1, KLRK1, LAMTOR2,
LAMTOR3, LETM1, LILRA1, LOC100131510, LOC100507009, LOC100507619, MACO1, MAK, MAL, MANBA, MAP1A, MAP3K11, MAP3K9, MARCHF5, MATN1, MAX, MBOAT7, MDM2, MECOM, MED16, MED27, MEP1B, MIA2, MIP, MLLT10,
MMP16, MMP24, MOCS3, MORC4, MRPL33, MRPL41, MRPL44, MTERF1, MTREX, MVP, MXD3, MYO5A, NACA, NDST4, NDUFB7, NDUFS6, NECAB3, NEDD4L, NENF, NFATC3, NFX1, NINJ2, NUDC, NUDT9, ODAD2,
OR12D2, OR5I1, OR7E36P, ORC5, PACC1, PARP3, PCCB, PDCD11, PDCD5, PDCD6, PDLIM5, PEX1, PEX16, PHAF1, PIAS1, PICALM, PLA2G2D, PLCB1, PNO1, POLL, PPP3CA, PRKN, PRKY, PRORP, PRP4K,
PSMA3, PSMB10, PUS7, PXN, PYHIN1, RAP1GAP, RARB, RBM23, REPS2, RGS12, RIOK3, RPL13, RREB1, RTF1, SASH3, SCAND2P, SCFD1, SCGB1A1, SDAD1, SEC16A, SGPL1, SIDT2, SIGLEC15, SIGMAR1, SIM2,
SIRPB1, SLC22A7, SLC25A5, SLC9A7, SMIM14, SMIM8, SMOX, SMU1, SNRNP35, SNRPC, SPAG8, SSRP1, SSTR1, SSX1, STAT1, STIP1, SULT1C2, SUZ12P1, TAAR5, TAF7L, TAP2, TARS1, TBC1D30, TBX19, TBX6,
TECPR2, TERF2, TEX13B, TFG, THNSL1, TMEM183A, TMEM51, TMPO, TNKS, TNNI3K, TOMM20, TOMM34, TRAF3, TRAF3IP3, TRAPPC2L, TRIM15, TRIOBP, TSEN2, TSPO, TTC1, TTLL5, TUBA8, TUBGCP2, TXNL4A, TXNRD2,
UBR2, UPK1A, USO1, USP22, USP33, UTRN, VAPA, VARS1, VPS16, VPS52, VPS53, VRK3, WDR46, WDR77, WFDC2, WNT16, ZFAND5, ZFR, ZNF205-AS1, ZNF384, ZNF750, ZNF767P, ZNHIT1, ZSWIM1, ZZZ3

Down-regulated or lower (300):
GAPDH, SLC2A4, ANP32A-IT1, GLI1, ZBTB7C, SELENOT, PGK2, SSTR5, ARHGDIA, PDPN, OR3A2, TPSG1, BCKDK, NRBP1, HAP1, CSTF2, KRT37, PTPRG, PTPN1, KRT33B, BRD7P3, AHCYL1, ACADVL, BLZF1, RAD51,
RNPS1, EPM2A, ZNF571, YIPF1, LAS1L, ZBTB17, MAST2, MBL1P, TSPAN5, MAU2, UTF1, H2BC3, LOC100508797, AMELY, ZNF556, ITGB4, PLPP3, FHL5, PGK1, FGF22, SUMO1, TOB2, RAVER2, GCH1, LPA,
PCDHB12, RRN3P1, GIPR, MDFI, TFDP2, WFDC1, RGS11, ZNF174, HIC1, BIRC7, NECTIN3, NRXN1, CAVIN1, TRMT44, CYP2U1, CLEC4M, CCDC85B, EXOC6B, ACSL6, FBXO9, TKTL1, USP39, NUP88, IFNA1, DHX40,
RNF17, ATP2A1, SUCO, H2BC13, ADGRG6, MMP17, ZNF324, PLEKHF2, DMD, DBI, TSR1, H4C6, PEX14, GCM2, BUB1, RPL7A, NIN, C1orf50, CCNB2, NOP16, SDK2, PLA2G1B, RAX, FOXD3, KIAA1661,
FKBP8, KCNH1, LIMS2, ACTR1B, ZNF329, GLP2R, CDX2, GABRA2, POLR3E, KRTAP5-9, LHX5, NOP14-AS1, FCN2, CCDC86, GABRG3, SMPDL3B, BMP8A, PLCD1, ARHGEF12, VPS13C, ZNF442, PPAN, UBE2A, TRA2B, PJA1,
TBCE, E2F8, SEZ6L2, NDUFB2, DNAJC13, FOXN1, SETD3, PSMA2, RSU1, ANKS1B, KIAA0509, SLC52A1, PCID2, DCUN1D4, AZGP1P1, DEPP1, TRMU, ST8SIA3, GEM, TAF11, SUPT3H, RNFT1, KLHL25, MOSPD3, SAA3P,
FNDC4, DYNC1LI2, SREK1IP1, LECT2, GAD2, FAM162A, TAF2, LMAN2L, JMJD6, IFIT1, PAEP, FLJ11710, ICAM4, ABHD18, TONSL, POU3F3, OS9, IAPP, BCS1L, PNLIPRP2, TNIP1, VPS28, MORF4L2, TMT1A, ZFR2,
GPR135, KAZN, HMGN2, JADE3, RPS10, SPATA1, SCN9A, AURKB, KRT36, ALKBH1, PTTG2, NFIX, AP2B1, MYO16, DPYSL4, IFT81, FSCN2, DAZL, PDAP1, HOXD13, IL23A, SRF, LDHB, NDUFAF5, IL12B,
STEEP1, SLC26A1, PHEX, CENPQ, DNAJC8, H3C8, COL19A1, ZNF180, SNTB2, CREBBP, WDR62, CRTC3, WASHC3, ITGA9, BRF1, ZNF345, FSTL1, HSD11B2, BTBD18, HMBOX1, AGAP2, LLPH, SLC18A1, KIFC3, TAS2R9,
ZPR1P1, IQCC, ARHGEF28, TSKS, HIRIP3, FAM124B, NPVF, CTSK, MED17, BORCS8, CERT1, TBX4, GLO1, FAM224A, GDI1, NSL1, CDKN2C, ASB4, CCAR2, FDXR, GABARAPL3, VCX2, LOC100287483, HDAC3, BHMT2,
MED4, SLFN12, PSMB6, RAB7A, SNHG20, HTR7, MAP7D3, CTRB2, CLEC1B, GTF2H2B, GRIK2, DIS3, MGC2752, TNFRSF11B, GPR107, CYTH3, SPATA6L, JPH2, EOGT, ZNF202, PAPSS1, TPRA1, POU6F1, MYL12B, RPS20,
DIAPH2-AS1, PPFIA3, MTF2, APOF, FLJ20712, PAFAH1B1, SIGLEC9, ZBTB6, CENPO, SARS2, ZNF263, PIN4, RGSL1, NTS, TSC2, PPY2P, SLC6A2, ZNF813, MTMR7, TRAIP, BRDT, PCYT1B, CDH9, ZNF606, GRN

Gene list: ADRA2A knockdown 96h HT29
